Gene set: CRCGN015_MCF10A.TP53.M_24H:N22
Species: Homo sapiens
Database: Harmonizome dataset Carcinogenome Chemical Perturbation Carcinogenicity Signatures
Description: phenylephrine 101.79 um perturbation at 24 h in MCF10A.TP53.M (Carcinogenome)
Set type: small molecule perturbation
Association: gene-small molecule perturbation associations by differential expression of gene following small molecule perturbation
Measurement: gene expression by L1000 assay

Increased expression (24):
- CNRIP1 (cannabinoid receptor interacting protein 1)
- TSEN2 (tRNA splicing endonuclease subunit 2)
- WFS1 (wolframin ER transmembrane glycoprotein)
- RPL39L (ribosomal protein L39 like)
- PPP1R13B (protein phosphatase 1 regulatory subunit 13B)
- CHEK1 (checkpoint kinase 1)
- TIMM22 (translocase of inner mitochondrial membrane 22)
- UBR7 (ubiquitin protein ligase E3 component n-recognin 7)
- RBKS (ribokinase)
- EDEM1 (ER degradation enhancing alpha-mannosidase like protein 1)
- IGHMBP2 (immunoglobulin mu DNA binding protein 2)
- EIF5A2 (eukaryotic translation initiation factor 5A2)
- IREB2 (iron responsive element binding protein 2)
- LYN (LYN proto-oncogene, Src family tyrosine kinase)
- CCDC85C (coiled-coil domain containing 85C)
- CASP7 (caspase 7)
- ITGAE (integrin subunit alpha E)
- IGFBP2 (insulin like growth factor binding protein 2)
- GSTZ1 (glutathione S-transferase zeta 1)
- CYP20A1 (cytochrome P450 family 20 subfamily A member 1)
- KIF25 (kinesin family member 25)
- GPALPP1 (GPALPP motifs containing 1)
- UCHL5 (ubiquitin C-terminal hydrolase L5)
- DSN1 (DSN1 component of MIS12 kinetochore complex)

Decreased expression (20):
- PCNA (proliferating cell nuclear antigen)
- ACOT9 (acyl-CoA thioesterase 9)
- HMG20B (high mobility group 20B)
- TRAPPC3 (trafficking protein particle complex subunit 3)
- MRPS15 (mitochondrial ribosomal protein S15)
- COTL1 (coactosin like F-actin binding protein 1)
- KRT14 (keratin 14)
- GRN (granulin precursor)
- SF3A3 (splicing factor 3a subunit 3)
- HSPA1A (heat shock protein family A (Hsp70) member 1A)
- TUBA4A (tubulin alpha 4a)
- RPS5 (ribosomal protein S5)
- NDUFS5 (NADH:ubiquinone oxidoreductase subunit S5)
- EEF2 (eukaryotic translation elongation factor 2)
- TAC4 (tachykinin precursor 4)
- PIK3C2B (phosphatidylinositol-4-phosphate 3-kinase catalytic subunit type 2 beta)
- MAP7D1 (MAP7 domain containing 1)
- AGO1 (argonaute RISC component 1)
- ATP6V0B (ATPase H+ transporting V0 subunit b)
- CBR3 (carbonyl reductase 3)
